# CSRNP3

Organism: Homo sapiens
Source: Harmonizome dataset CM4AI KOLF21J CRISPRi Gene Perturbation Atlas
Set type: gene perturbation
Association: gene-gene perturbation associations by differential expression of gene A following perturbation of gene B
Measurement: gene expression by RNA-seq

cysteine-serine-rich nuclear protein 3.  (NCBI Entrez Gene Database, 80034)

Increased expression (223):
FAM209B, PAX5, SLX1A, CXCL14, CACNA1I, ASB4, GUCY2D, PCDHGB2, KLHL6, VWA7, IL40, C11orf86, ABHD15, SPINT3, ADH1A, RAG2, ACSM3, PON1, NYX, CPLANE2, TTC22, TCP11, UCP3, CCL5, DCAF4L1,
OR2A42, ADH1B, ELMO3, PNMA5, GDNF, CEP295NL, VSTM2L, CRYGN, TKTL1, ADRA1B, PAX3, ARHGAP36, PTGER2, SYCE3, S100A5, GNRHR, B3GNT8, ATOH1, AIRE, HMX3, C2orf78, PHYHIPL, OCSTAMP, TNFSF10, TRIM72,
OR2W3, SFTPD, ABCG4, LRRC10B, RGPD4, CBY3, AIPL1, SPMIP11, MCHR2, STX11, SLC2A5, SMPX, NHLH1, ASB9, GC, DOK7, SELL, GBP3, GBP6, DERPC, LRRC8C-DT, ANKRD42-DT, CSP2, IHO1, GARIN6,
MPIG6B, RNF227, TENT5C, MYOCOS, UGT2B4, PRG4, FOLR1, LY86, NAPSA, TNFRSF13B, PYDC1, HTR6, FAM167B, SERPINA10, LRRTM1, COL19A1, OVGP1, NRN1, PCDHGC3, IL1R1, S100G, OR2AT4, CBLN3, CLDN2, ZNF436,
CES3, TAS2R3, ADRB2, C17orf107, DRD2, HPD, TPSB2, AKNAD1, SH2D4B, CLEC4D, MAMLD1, IRGM, PRM1, JSRP1, BMX, ALAS2, APOB, BAIAP3, PCDHGB4, NPPA, SHOX2, SCML4, TBXA2R, IFITM5, MUC19,
SLC6A20, GSDMA, CTRB1, AKR7A3, LGALS12, RASA4, POU4F1, FCER1A, CTSS, ZC3H12D, VWA3A, CHI3L2, PPP1R14C, COL6A5, ZC3H11D, KCNV1, OCM, ARL13A, HLA-DQB2, TMEM154, POTEJ, GH2, CORIN, NEUROD2, MMP19,
APOL1, KCTD4, TRPM1, ST18, GALNT15, GRAPL, PRG2, ANXA2R, HTR4, KIF4B, CLCA4, GAD1, SPAG8, STAP1, TMIGD3, ALOX15B, PSORS1C1, ADRA1D, OR4E2, PPEF2, PDF, CISH, RDH12, CLDN23, GAR1,
SVBP, GNMT, TP53BP2, CDK5RAP2, ST3GAL4, SMOC2, ERBB3, SMTN, STK35, NR3C2, GFPT2, KDM5C, RGS9, DNAH2, SMIM47, PRR14L, AHI1, DCUN1D3, IFT25, MAP2K2, TMEM179B, OR52A1, TSPAN13, SCARF2, LYN,
PRXL2A, ZNF703, ABLIM3, NAP1L5, CFAP90, EFCAB8, FLT3, CRHR2, GPR87, OR2H2, LAMP3, TMEM218, MESP2, ALKAL1, KDM8, SNX19, IMP4, HS3ST3A1, SH3BP1, CCDC112, ZNF687, VPS4B, YJU2B

Decreased expression (75):
- MROH7 (maestro heat like repeat family member 7)
- NDNF (neuron derived neurotrophic factor)
- P2RX7 (purinergic receptor P2X 7)
- TMEM150B (transmembrane protein 150B)
- IER5L (immediate early response 5 like)
- ASCL2 (achaete-scute family bHLH transcription factor 2)
- CLPSL1 (colipase like 1)
- TMEM236 (transmembrane protein 236)
- LOC390937
- PCDHGA12 (protocadherin gamma subfamily A, 12)
- SGCZ (sarcoglycan zeta)
- CHD5 (chromodomain helicase DNA binding protein 5)
- OR10A2 (olfactory receptor family 10 subfamily A member 2)
- LGR5 (leucine rich repeat containing G protein-coupled receptor 5)
- PRSS36 (serine protease 36)
- APP-DT (APP divergent transcript)
- LBP (lipopolysaccharide binding protein)
- DHDH (dihydrodiol dehydrogenase)
- MLX (MAX dimerization protein MLX)
- H4C2 (H4 clustered histone 2)
- C3orf62 (chromosome 3 open reading frame 62)
- ADAP1 (ArfGAP with dual PH domains 1)
- ACSS1 (acyl-CoA synthetase short chain family member 1)
- KLHDC8A (kelch domain containing 8A)
- CYP3A5 (cytochrome P450 family 3 subfamily A member 5)
- CCDC177 (coiled-coil domain containing 177)
- UPK1A (uroplakin 1A)
- PDZRN4 (PDZ domain containing ring finger 4)
- CCDC69 (coiled-coil domain containing 69)
- NTF4 (neurotrophin 4)
- MAD2L2 (mitotic arrest deficient 2 like 2)
- ARHGEF1 (Rho guanine nucleotide exchange factor 1)
- KIF5A (kinesin family member 5A)
- WSB2 (WD repeat and SOCS box containing 2)
- EGR1 (early growth response 1)
- ENTR1 (endosome associated trafficking regulator 1)
- VCPIP1 (valosin containing protein interacting protein 1)
- LGR6 (leucine rich repeat containing G protein-coupled receptor 6)
- PRSS35 (serine protease 35)
- GARIN2 (golgi associated RAB2 interactor family member 2)
- SIRT4 (sirtuin 4)
- SESTD1 (SEC14 and spectrin domain containing 1)
- ANKRD36B (ankyrin repeat domain 36B)
- LRRTM4 (leucine rich repeat transmembrane neuronal 4)
- RIPK2 (receptor interacting serine/threonine kinase 2)
- NUDT5 (nudix hydrolase 5)
- ARMCX2 (armadillo repeat containing X-linked 2)
- ZNF284 (zinc finger protein 284)
- NOTCH4 (notch receptor 4)
- HLA-E (major histocompatibility complex, class I, E)
- GALK2 (galactokinase 2)
- MOB3A (MOB kinase activator 3A)
- UBA52 (ubiquitin A-52 residue ribosomal protein fusion product 1)
- SLC4A3 (solute carrier family 4 member 3)
- FGF22 (fibroblast growth factor 22)
- PPARG (peroxisome proliferator activated receptor gamma)
- C1orf198 (chromosome 1 open reading frame 198)
- GLRA1 (glycine receptor alpha 1)
- CKMT1B (creatine kinase, mitochondrial 1B)
- ADAMTS7 (ADAM metallopeptidase with thrombospondin type 1 motif 7)
- MISFA (mitochondrial sheath formation associated)
- NDUFB7 (NADH:ubiquinone oxidoreductase subunit B7)
- NDUFAF6 (NADH:ubiquinone oxidoreductase complex assembly factor 6)
- LRP3 (LDL receptor related protein 3)
- ERVMER34-1 (endogenous retrovirus group MER34 member 1, envelope)
- BAG2 (BAG cochaperone 2)
- NFATC3 (nuclear factor of activated T cells 3)
- PKD1L3 (polycystin 1 like 3, transient receptor potential channel interacting)
- HSF2BP (heat shock transcription factor 2 binding protein)
- USP51 (ubiquitin specific peptidase 51)
- RAP1B (RAP1B, member of RAS oncogene family)
- SAMD1 (sterile alpha motif domain containing 1)
- SNX16 (sorting nexin 16)
- CPEB2 (cytoplasmic polyadenylation element binding protein 2)
- RGS17 (regulator of G protein signaling 17)
